# DUX4 OE HUMAN GSE33799 CREEDSID GENE 1429 DOWN

Organism: Homo sapiens
Source: ChEA3 benchmark signatures
Content: genes that go down after a single transcription factor is knocked out, knocked down or overexpressed (GEO study)

Genes (130):
ABLIM3, ACTA2, ALDH1B1, ALOX5AP, ALPK2, APBB3, ARNT2, ASNS, ATF5, ATOH8, AXL, B3GALT2, BHLHE40, BOK, CAV1, CAV2, CBS, CCDC3, CCDC80, CCN1, CDC42EP1, CDH4, CEMIP, CHST3, CLIC3,
CNN2, COL1A1, COL8A1, CRISPLD2, CRYAB, CSRP1, DAB2, DDIT3, DDIT4, DUSP1, DUSP19, DYRK4, EDN1, EHD2, ENG, ETS1, FADS1, FJX1, GARS1, GLIPR2, GPT2, GRAMD2B, H1-0, HAS1, HEG1,
HES6, HEYL, HMOX1, HSF2BP, HSPB7, ID1, ID3, IDH3B, IGFBP3, IL7R, INHBE, KANK4, KBTBD11, KLF2, KLF6, KLHL30, KRT81, LANCL2, LMCD1, MARCHF4, MICAL1, MIR503HG, MOK, MSC, MSTN,
MTHFD1L, MTHFD2, MYL5, MYL9, NDST1, NISCH, NUDT18, NUPR1, OXTR, PAFAH1B1, PCK2, PDGFRB, PGM2, PHGDH, PHLDB1, PLAU, PLPP3, POLA2, PRPS1, PRUNE2, PYGB, RAPSN, RETSAT, RUSC2, SERPINE1,
SERPINH1, SH3BP4, SIRPA, SIX2, SLC16A3, SLC1A5, SLC22A5, SLC3A2, SLC44A2, SLC7A1, SLC7A5, SMAD6, TAX1BP3, TEX2, TIGD5, TMEM119, TNFRSF12A, TNIP1, TPM1, TRAM2, TRIB3, TRNP1, TUBB2B, TUBB3, TUBB6,
VEZF1, WARS1, XBP1, YIF1A, ZDHHC8
